Organism: Mus musculus
Source: Enrichr library RNAseq Automatic GEO Signatures Mouse
Set type: genes differentially expressed between conditions of a GEO RNA-seq study

Up-regulated or higher (250):
Slc2a1, Arhgef10, Col18a1, Bub1, Tubb5, Nefl, Errfi1, Adgra3, Dll3, Tjp2, Ccn2, Nup133, Arvcf, Bpgm, Saxo6, Aff3, Msantd4, Cand2, Gpsm1, Lig1, Dna2, Tcf3, Nasp, Acly, Rpgr,
Supt16, Ckap4, Cdca4, Thbs1, Rgmb, Arhgap28, Sox13, Hdac6, Pak1, Ndn, Ccn1, Sf3b3, Mkrn1, Cdh2, Carhsp1, Epb41l3, Dpysl5, Nid2, Hnrnpd, B3gnt5, Hunk, Fstl1, Jpt2, Epb41l4a, Hmgcr,
Sall1, Nrep, Fzd3, Neurod4, E130308A19Rik, Crb2, Bclaf1, Tagln3, Tubb3, Ap1m1, Dek, Sdc2, Hmga1b, Ampd2, Mpg, Gjc1, Add1, Uhrf1, Elavl4, Spint2, Pxdn, Nuak2, Hnrnpdl, Bap1, Pdpn,
Peg3, Dusp4, Btbd17, Sall4, Dbn1, Id4, Iqgap2, Tox3, Raver2, Crabp2, Ednrb, Csnk1g2, Pfkl, Hoxa2, E2f7, Sfrp1, Eml1, Mtmr4, Nmral1, Cdh11, Ipo5, Wdhd1, Srrt, Tmtc4, Cited2,
Ank3, Pdia4, Myh10, Igf2bp1, Pwwp3b, Camkv, Eif5, Bub1b, Atxn7l3b, Mn1, Uaca, Nr2f6, Dpysl4, Zfp423, Mapk6, Med16, Sfrp2, Rps6ka6, Mycl, Plk3, Cpe, Dpp3, Rnf123, Arf2, Igf2bp2,
Zfp536, Ccar2, Mvd, Zfhx3, Greb1, Epb41l5, Cbx2, Tcerg1, Slit1, Shkbp1, Mest, Hmga1, Zfp41, Irx5, Fads2, Anxa2, Col4a2, Ankrd6, Phldb2, Rnf145, Parp1, H2-K1, Cep170b, Ddr1, Gldc,
Mmp2, Fam181a, Clip1, Mdk, Pcm1, Meis2, Pth1r, Flrt3, Tmem132a, Snrpn, Nnat, Nrip1, Hoxb3, Prag1, Zfp710, Cdc42ep4, Macroh2a2, Ark2c, Lgr4, Stag1, Igdcc3, Gpc3, Scrn1, Sparc, Fgfbp3,
Fxyd6, Tubgcp3, Zfp219, Ctxn1, Mybl2, Col4a1, Zfp503, Prom1, Carm1, Rps4l, Apba2, Zswim4, Sulf1, Fubp1, Smarca5, Sox21, Rcor2, Idh1, Col2a1, Mcph1, Dhx38, Mpped1, Fam171a1, Hmgxb4, Igf2bp3,
Meis1, Hmgcs1, Meis3, Foxm1, Wwp2, Phtf1, Acvr2b, Timp3, Cemip2, Col5a2, Dtx4, Adgrv1, Ccnf, Epha7, Msh6, Cmah, Pcdh7, Hoxb2, Ccnb2, Nefm, Ctsz, Chaf1b, Rnps1, Isyna1, Tmeff1,
Pcbp3, Xrcc5, Efnb2, Rai14, Akap12, Frmd5, Sbk1, Llgl1, Cherp, Spon1, Patz1, Igsf9, Crmp1, Rfwd3, Usp10, Scube1, Hmgb3, Irx3, Acat2, Trim71, Ctcf, Map1b, Nkx6-1, Hmgb2, Rnd3

Down-regulated or lower (250):
Slc35f6 Dtd1 Tomm5 Mpc1 Nfu1 Mcur1 Ptgds Dhrs7 Hspb6 Ss18l2 Sox8 Grina Rgs20 Gtpbp2 Atp6v1g1 Sall3 Ncald Skap2 Tsc22d4 Vegfa Shmt2 Gpt2 Lmo3 Astn1 Snx3
Prkca Barx1 Cacna2d1 Alg1 RP24-78F23.1 Maml2 Wif1 Tmem256 Tmem147 Cbs Sparcl1 Slc25a39 Phgdh Kcnn4 Gabrg1 Cth Mrpl9 Ccdc107 Phf10 Ccdc141 Antkmt Ddit3 Mettl22 Blvrb Slc48a1
Sil1 Bche 2810459M11Rik Eps15 mt-Co3 Golph3 Arhgef9 Mdga2 Hgh1 Stc2 Trib3 Slc38a3 Uqcr10 Poldip2 Gpm6a Tamalin Igfbp4 Aldh1l2 Myc Acat1 Lactb2 Brk1 Rapgef3 Cryzl1 Fut9
Eci1 Yars1 Pcdhb9 Hoxa5 Spry4 Arhgef2 Crls1 Tspan5 Comtd1 Mtln Smim20 Cd63 Ppargc1a Vmp1 Ssr4 Cyb5r1 Cebpg Lonp1 Serinc5 Slc3a2 Septin8 Ddx25 Mtss1 Tspan31 P2rx4
Kcnmb4 Tmem176b Gpm6b Pcmtd2 Slc1a4 Sh3d19 Ndufs2 Txndc12 Zeb1 Slc35b2 Hint1 Sars1 Renbp Slc6a9 Ogt Tbc1d31 Gstm1 Gm29216 Abcb6 Psat1 Vav3 Acsbg1 Slc25a25 Slc1a3 Ckb
Mrps10 Polr3h Cpne8 Ndufb9 Retsat Sox6 Tspan7 Rbck1 Bcan Cnp Stim2 Rit1 Ppp1r15a Mknk1 Gm12892 Ndufa2 Psph Cav2 Asap1 Prnp Angptl6 Gna13 Camk2b Sesn3 Rhbdd1
Rpl13a Rnf13 Yjefn3 Prkcb Slc29a1 Sec11c Calcrl Fam13c RP23-328F3.4 Gm15128 Anapc16 Emp3 Atf5 Egfr Ccdc136 Txn2 Derl1 Fyn Aldoc Chmp2a Cyp4f13 Atp6ap1 Rps19bp1 Atraid Vldlr
Nars1 Slc16a2 Brinp2 Cpeb4 Nap1l5 Rgs7 Rnaset2b Reep3 Gmpr Acadl Tcf4 Mad2l2 Pura Chac1 Slc7a5 Klf15 Olig1 Creg1 Cyrib Uqcrq Kcnn2 Atf4 Cenpv Sar1b Mtss2
Arl14ep Pck2 Slc9a7 Ano6 Ndufv3 Rbm24 Serpine2 Cox14 Lratd2 Slc7a1 Pttg1ip Etv5 Gng12 Cd9 Sirpa Mlc1 Atp1b2 Maf1 Gm7901 Ddrgk1 Gm13889 Flot1 Epn2 Atf6 Necap2
Tex264 Atp6v0b Mrpl24 Igsf21 Ndufa6 Emc7 Emc4 Lgals1 Slc25a18 Olig2 Bcas1 Apobec3 Scpep1 Ndufc1 Timp4 Asns Arpc5l Mtm1 Atp5mc1 Mbd1 1700066M21Rik Pex39 Nell2 Tmcc3 Igfbp2

Set: Glial Progenitors Sox1 Positive GSE119480 1
Study: GSE119480
